Silenced gene: CGB7
Species: Homo sapiens
Database: CM4AI KOLF21J CRISPRi Gene Perturbation Atlas, Harmonizome

Up-regulated genes (257):
AZGP1, BFSP2, EXTL1, MROH2B, AHSG, TBPL2, RHCG, ZBTB16, PRG2, CFAP47, ZNF385D, PNLIPRP1, SLC22A8, COL14A1, GJD4, TPH2, SLC5A1, FETUB, CFB, TGM4, OIT3, TMEM191C, CCDC13, B4GALT1, L3MBTL3,
NMT2, RGS4, TDRD1, SLC36A3, S100Z, PHAF1, CCK, ZNF585B, SH3TC2, KCNK7, TLR8, MSX1, HRH1, CRH, SLC38A1, THAP6, ZER1, SULT2B1, CFDP1, BRINP3, KLK12, CRIP1, MAP3K7CL, TMPRSS11A, DHX33,
ETV3L, UGT2A1, CCR9, OSTN, S100A2, ATP6V1G2, LOC107986837, TUB, EPB41L4B, FXYD3, PRSS33, EDAR, ZNF140, ELMO3, LEP, TRPM1, CTNNBL1, KIFBP, CCDC83, GNG5, NOS2, TMEM272, CCR3, KCNK4, SPIDR,
GPR78, CD2AP, ARSL, SRL, ZPLD1, KATNIP, EXOC3L1, PGA5, CRHR1, ERVW-1, PMCH, CHD5, KCNC1, MRPS33, SPOCK3, SCNN1D, ADTRP, TMEM132C, SH3RF1, C1QL3, NFE2L3, DLX3, PRELID2, PERM1, USP14,
FOXO3B, LRRC52, DOCK6, SVOPL, HAND1, ADGRE1, PCDH8, GABRR2, KLHL6, CAD, SFTA2, RASAL1, DISP2, FXYD1, MS4A6E, TLR2, TNN, ZNF593OS, TMED6, NTM, CIMAP1B, TRMT44, CARD18, MYF6, BPHL,
DACT2, PHF10, PPBP, CATSPERH, GJC3, UPB1, WDR64, VPS54, SDR9C7, SULT6B1, TRPM8, ZNF776, ZNF534, PCARE, ZSCAN2, IRF8, PCDH12, LRRC73, NPY, C22orf31, FCER2, CHRNG, OR13A1, CA6, LY6G6D,
PRSS55, KCNK9, CD8B2, EID3, DLG4, APCDD1L, SPDYE2B, TRIP10, CFAP299, DMBX1, MAP3K19, KRT222, LCN12, SCARF1, SIPA1, CERKL, HIGD2B, GALNT5, TMEM176B, TRIM73, CHRM3, ZC3H7A, ETV1, MAT1A, HSD17B13,
MUC7, PIK3IP1, AKR1B15, ANKMY2, RBBP5, AOX1, HES7, PADI2, C14orf39, ZNF132, LY86, LRRC38, TRIM10, RIBC1, ERICH5, CYP4F12, USP10, PDCD1LG2, ACSBG1, LAIR1, LOC114841035, NPBWR1, SPINK1, CATSPERD, TEX12,
OVCH2, YIF1A, ALOX5, DUSP29, ABLIM1, SIRT4, GREM1, OR10AG1, HSPB6, RCAN2, PTGS2, TGM7, L3MBTL2, HBA2, BLOC1S3, MYLK2, CMPK2, LONRF3, TMPPE, CSF3R, EBF2, TMEM217, PCDHGA2, CWC22, SLC8A1,
GDF15, ACSBG2, PRR18, MFAP5, TCAP, TCF7, UPP2, ASIC4, GFOD2, CTPS2, TESK1, DPPA5, GABBR1, VENTX, HDAC1, OLIG1, RNASE9, SLC3A2, F11, FZD3, AKR7L, DNAH12, SHC4, LTB4R2, ICAM5,
TRPM6, ZNF627, NRN1, SMOC1, PRCD, RGR, POLR2M
